Set: GSE68156 3 V 4 DEXTRAN MOUSE
Species: Mus musculus
Database: Enrichr library RummaGEO DrugPerturbations 2025
Study: GSE68156
Set type: genes differentially expressed after treatment with a drug or compound
Resource: https://rummageo.com/

Up-regulated or higher (1255):
Ackr1, Kcna2, Adcy7, Dlg4, Dact3, Ggta1, Rgs5, Atp2b3, Syt11, Fnbp1, Irs1, Plekho2, Il1rn, Ppp1r14a, Grp, Scimp, Bank1, Prmt8, Kcnj10, Tinagl1, Chst10, Pianp, Abcc2, Asphd2, Wfdc1,
Sntb1, Rilpl1, Lonrf2, Gns, Twist1, Nkx2-3, S100a4, Spock2, Rtn4rl2, Pdgfrb, Jph1, Apobec2, Tfec, Fat4, Htr3a, Adamtsl1, Ppp1r18, Tacr3, Ctnna3, Niban1, Cers1, Rab32, Rab7b, Rab8b, Wscd2,
Cpxm2, Lama1, Tnfrsf1a, Krt17, Adcyap1r1, Cnn1, Erln, Insyn1, Hip1, Celf2, Map7d1, Gng2, Pea15a, Gabrg2, Magi2, C1qtnf7, Cspg4, Ndrg4, Cav1, Pdzrn3, Aldh3a1, Aass, Rph3a, Kctd15, Il16,
Pla2g4f, Celf4, Gpbar1, Rdh16, Hspa12a, Msn, Cbarp, Lrrn2, Lamc1, Pak3, Pcolce, Stom, Epha8, Kcnv1, Eda, Thbs3, Nefm, Stat3, Tox2, Tspan11, Tmod1, Anxa3, Inka1, Hhatl, Ppp1r9b,
Sfrp2, Plppr5, Ngf, Crtac1, Arl4d, Sacs, Il6ra, Nynrin, Fgf13, Prickle2, Hoxd13, Gfra2, Bicd2, Hic1, Gpr176, Wwc2, Slco3a1, Zfp804a, Thbs4, Kcnq2, Pja2, Tro, Axl, Wnt9a, Popdc1,
Krt6a, Nkx3-2, Htr1b, Jph2, Cavin3, Adam33, Ipo13, Ahnak2, Pknox2, Rab31, Prkacb, Lix1l, Npy4r, Tmem169, Ccdc170, Epm2a, Otor, Chst12, Slc24a3, Il18bp, Fam13c, Eeig2, Klhl38, Rit2, Jam3,
Vcl, Il6st, Uchl1, Slc1a7, Hey2, Raver2, Cmya5, Cpxm1, Tubb3, Myom1, Pcdh19, Gng4, Olfm3, Itga1, Samd4, Grm7, Cdh2, Pcdhac2, Lbp, Epdr1, Fam131a, Sult4a1, Rubcnl, Ppy, Cartpt,
Hspb8, Stbd1, Moxd1, Hlf, Tlcd5, Des, Syn1, Micall1, Cd93, Bmpr1b, Piezo1, Lat2, Ccr6, Slc45a3, Fam163a, Qki, Tpm2, Ca5b, Arhgef25, Mab21l2, Evx2, Kcnab2, Prkar1a, Rab6b, Lpar4,
Thpo, Efna5, Rbpms2, Flna, Prkar1b, Foxf1, Tbxas1, Cdh19, Nav3, Stra6, Tm6sf1, Upp1, Hand2, C1qtnf5, Lrrn1, Dhh, Cxcr5, Alk, Hmgn3, Shisa3, Mapk8ip2, Slc6a15, Pax9, Vsir, Ephb6,
Ccser2, Rab34, Klhl30, Syt4, St3gal2, Atp1b2, Tmem43, Gm2a, Exoc3l2, Themis2, Sostdc1, Palm, Rasl10b, Myt1l, Popdc3, Cntn1, Igfbp2, Map6, Rxrg, Kcng1, Itga7, Fbxo2, Slitrk6, Mycbp2, Rbfox1,
Dlgap2, Pcp4, Esyt1, Camk2g, Nos1, Nfatc4, Sulf1, Svil, Scube2, Prune2, Tyrobp, Clec12a, Sntg2, Clip3, Synpr, B3galnt1, Kcnj5, Tmem47, Arhgap35, Cacna1c, Pln, Cplx1, Il34, Cntn2, Tgfb1i1,
Kif3c, Cytl1, Mtss2, Sparcl1, Klhl23, Pcdh7, Slc6a17, Rin3, Kcna5, Aldh1a3, Angpt1, Grb14, Fxyd6, Adgra1, Hand1, Ddr2, Coro6, Cap2, Ntn3, Art4, Apbb1, Kdm1b, Atp1a3, Slc2a4, Ttc28,
Itgbl1, Rem1, Atcay, Emilin2, Gli2, Foxd3, Timp2, Pcdh10, Dtna, Tlr7, Rassf5, Fhl1, Socs5, Cd37, Hspb2, Tgm2, Tcf21, Pth1r, Aggf1, Magee1, Ndn, Gpr37l1, Matn2, Cped1, Isl2,
Rnase6, Plxdc2, Slc24a2, Casp14, C1rl, Col17a1, Lrrc4b, Lrrtm2, Ppm1l, Vip, Svop, Ptgs1, Ano5, Fgf7, Dpp10, Kif5c, Zfp365, Astn1, Tm4sf1, Aplp2, Rhoj, Ebf2, Dusp26, Septin9, Rims1,
Stac, Il12b, Rabgef1, Tmem255a, Nmu, Spon2, Bglap, Brinp3, Atp2b4, Tagln3, Fbn1, Inka2, Alkal1, Tex15, Ckm, Cav3, Igfbp4, Pcdha3, Gpr22, Aox1, Snap91, Ncam2, Ctxn3, Aebp1, Dkk3,
Hs3st2, Dock6, Prima1, Gfra4, Tuba1a, Phlda3, Kcnd3, Col9a2, Tln1, Calhm5, Panx2, Spink1, Renbp, Slitrk1, Loxl1, Ggh, St8sia5, Cbln2, Map1a, Pdlim3, Folr2, Mylk, Ak1, Adra2c, Cfl2,
Vwa1, Ly86, Synm, Pkd1, Pltp, Cd248, P3h2, Sgce, Nipal4, Jph4, Ttc9b, Rbfox3, Adamts15, Fam181b, Adamts8, Pabpc1l2b, Lgi3, Carns1, Tceal3, Arhgef15, Sh3rf3, Pcdh11x, Rsu1, Stab2, Ly9,
Slc10a4, Scn2a, Myh10, Tmcc2, Slc36a2, Ryr2, Cdon, Nsg2, Prrg3, Sparc, Fhod3, Spock1, Slc13a3, Col4a6, Npr1, Otogl, Pygm, Csf1r, Podn, Dlx2, Hlx, Speg, Dnmt3l, Fam171b, Mmp19,
Adgrd1, Kcnq3, Brsk1, Rras, Sox10, Slc5a3, Gpm6b, Trh, Elk3, Tmem204, Slc15a1, Trps1, Flrt1, Cdh12, Trpv3, Disp2, Gli3, Capn2, Hmox1, Myocd, Reep2, Ism1, Scrn1, Ccn2, Col4a1,
Kcnk3, Otulinl, Cadm3, Chrdl1, Prr33, Ajap1, Numbl, Cavin1, Klhl29, Atp12a, Hoxd10, Cdh18, Ip6k3, Myo1f, Nrxn1, Gdf3, Arhgap10, Masp1, Trem2, Syngr3, Dmpk, Map7d2, Ngfr, Glp2r, Fbxo27,
Hif1a, Heyl, Bin1, Lrtm2, Enah, Ecm1, Mn1, Zfp583, Synpo2, Oprk1, Pax5, Kif1b, Smtn, Sod3, Islr, Kcnq5, Ebf4, Coxfa4l2, Spry4, Kcnk13, Dbh, Orm1, Foxf2, Dnah1, Bnc2,
Mmp11, Lynx1, Ddo, Olfml2a, Myo18b, Tlr9, Tns1, Mgp, Aff3, Mapk8ip1, Adcy5, Cd22, Akap6, Icosl, Ppp1r12b, Nalcn, Tpm1, Shc2, Slc5a7, Iqsec3, Asb5, Minar2, Cadm4, Itgav, Cend1,
Dnai2, Kank2, Tmtc1, Gnao1, Syn2, Agtpbp1, Dsc3, Nog, Snap25, C1qa, Tns2, Kcnk9, Cnksr2, Slc4a3, Irf5, Reep1, Insl5, Nefl, Chd5, Rassf8, Scn9a, Snai2, Clgn, Klhl6, Tceal5,
Nlgn1, Gsn, Wasf3, Mypn, Palld, Fxyd4, Htr3b, Rspo3, Nell1, Filip1, Slc28a3, Slc8a3, Trerf1, Slitrk5, Ret, Ank1, Anxa6, Arhgap25, Fbxo41, Hesx1, HLA-DMA, Plod1, Slc18a3, Cnn2, Sv2a,
Nckap1l, Lgi4, Stmn4, Pyy, Sphkap, Ptgir, Fkbp1b, Rasl12, Map1b, Tacr2, Nfam1, Psd, Ankrd45, Ttbk2, Gpr149, Adgrg6, Fam131b, Cyp7b1, Kcnb1, Pdgfd, Snca, Rexo2, Ttc12, Tnfaip8l3, Tbxa2r,
Angptl2, Lmo3, Actg2, Colec12, Sorcs1, Nrsn2, Cadm1, Srpx, Nes, Cpne6, Kcnj12, Grem2, Adamtsl4, Nkd1, Mrc1, Abcd2, Plod2, Asb2, Ptprz1, Sgca, Fat3, Msc, Lifr, Rrad, Cpeb1,
Foxs1, Ehd2, Asb11, Kif5a, Scn1b, Ankrd1, Epha7, Ltbp1, Syne1, Slc35f1, C1ql1, Qprt, Nkd2, Mbnl1, Fermt2, Fgf11, Slitrk3, Dchs1, Trnp1, Ghrl, Nrros, Cntn5, Wasf1, Fmnl3, Hspg2,
Cadps, ZNF251, Hspb1, Pappa2, Myh11, Angpt4, Jakmip3, Gdf5, Tril, Ptgdr, Cpt1c, Art3, Pdzrn4, Akt3, Gnb4, Elavl2, Acta2, Il36g, Fbxl2, Mxra8, Fxyd5, Heg1, Rab3il1, Nxph3, Oxsr1,
Gpc4, Elovl4, Mtcl2, Pls3, Gpr161, Fn1, Map7d3, Spsb1, Vsnl1, Zfhx4, Npr2, Cacnb2, Pcbp3, Col5a1, Kcnmb1, Gdnf, Peg10, Arhgef9, Calb2, Dock10, Nab2, Asah1, Fam78b, Fcrl5, Vgll3,
Nrg3, Pbxip1, Flnc, Retn, Adamts20, Cckar, Nap1l5, Mustn1, Fstl1, Acsl6, Pgm5, Gjb4, Plxnb3, C1qc, Cldn8, Ccdc8, Pakap, Slc46a1, Il13ra1, Popdc2, Rnf207, Col16a1, Postn, Cyp2e1, Lrp3,
Phf23, Plxnc1, Sgcb, Ccl19, Fez1, Rdx, Sgcd, Aoc3, Fbxo32, Id4, Myof, Fmnl1, Lpar1, Col4a2, Acvrl1, Marveld1, Abcc4, Fmo2, Cilp, Gap43, Fgf10, Cxcl12, Tmem200b, Satb1, Cd79a,
Prrt3, Nell2, Add2, Prrt2, Slmap, Mturn, Zdbf2, Lep, Dab2, Sipa1, Dmd, Stmn2, Trim47, Kcnip1, Obsl1, Dlc1, Fam20c, Pla2g15, Pde5a, Wdr47, Sema3g, Lpp, Lrrc3, Gjd3, Il13ra2,
Usp13, Gcnt1, Kcnd2, Mapk10, Mr1, Wwtr1, Syt13, Tnnt2, Apoe, Tmem64, Rtn1, Endou, Rab39b, Nap1l2, Trpc4, Fxyd7, Ttc8, Tmem158, Gpr137b, Chrm2, Dpysl4, Csdc2, Srrm4, Nid1, Fibin,
Rab11fip5, Cmtm5, Iglon5, Megf10, Slc25a4, Hvcn1, Omg, Parm1, Pbx3, Pid1, Cd72, Lama5, Nrsn1, Adipoq, Itga5, Mfge8, S100a14, Fbxl7, Hk3, Tspan2, Ncf4, Zeb1, Eml1, Lix1, Pcp4l1,
Neu3, KIAA0408, Fam180a, Spon1, Itga8, KIAA1614, Lrrc32, Ahnak, Rab30, Ehbp1l1, Adarb1, Jcad, Efemp2, Kcnt2, Ca3, Armcx2, Ccdc102a, Lmod1, Lrfn2, Plxdc1, HLA-DOA, Prdm6, Dcn, Notch3, Itih5,
Hoxd12, Asic4, Rgs6, Draxin, St6galnac5, Phf24, Kif7, Prph, Vsig1, Csf1, Phactr1, Galnt16, Vat1l, Igfbp7, Cpne4, Lsp1, Itpkb, Tafa5, Ccdc93, Trpv2, Pfn2, Plaat1, Cyth4, Pip4k2a, Syt1,
Pamr1, Npy, Sox8, Fabp4, Mpped2, Sdk1, Slc7a10, Cercam, Zfpm2, Ctxn1, Mag, Nt5e, Pcdh9, Meis1, Ctsk, Cntn6, Ncf1, Itgb1, Dok3, Ywhag, Oxr1, Lsamp, Arhgef17, Tagap, Ppp1r12c,
Plekhb1, Cmtm3, Itgb2, Col15a1, Gabrb3, Fbll1, Brinp2, Fbln1, Pigz, Spock3, Laptm5, Ppp1r3c, Dnm1, Parvb, Dbn1, Gpr88, Pnck, Robo2, Mef2c, Hey1, Rasgef1c, Tgm3, Afap1l2, Tenm2, Ypel4,
Syndig1, Clu, Scoc, Dact1, Musk, Shisal1, Ttll7, Sdc3, Gng8, Oprl1, Adgrl1, Itgb3, Adgrb2, Mrc2, Hspb7, Cald1, Gdf10, Ddah2, Mmp17, Ppm1e, Adgra2, Man1c1, Pdlim7, Trhde, Susd2,
Kirrel1, Rspo2, Gpnmb, Gpr158, Notch2, Rbpms, Tagln, Bend6, Cdc42ep3, Myh2, Faxc, Nexn, Mgat4a, Hoxd11, Dthd1, Trpv1, Hcls1, Kcna6, Chrna3, Abi3bp, Diras1, Ptn, Phactr3, Edil3, Itm2a,
Lrrc4c, Lyl1, Medag, P2rx5, Emp3, Sfrp1, Ccdc80, Dock2, Galnt17, Cxcl13, Hs3st5, P2ry13, Caly, Klk15, Slc12a4, Pla2g7, Setd7, Nbl1, Flot2, Cd55, Dner, Fstl5, Prrx2, Luzp2, Pitx1,
Foxp2, Plpp3, Tnfsf12, S100a11, Gata2, Cd109, Kif1a, Lims2, Tnfaip3, Chst1, Cacng7, Gfra1, Tmem179, Pla1a, Crip2, Mpdz, Scg2, Elmod1, Dscaml1, Adamts6, Ap3m2, Scn7a, Plin4, HLA-DMB, Muc1,
Fgfr1, Plekho1, Serpine1, Frmd6, Apba1, Cyfip2, Zbtb4, Rcsd1, Susd5, Csrp1, Rnf144b, Rassf2, Snn, Dpysl3, Lamc2, Jam2, Dlx1, Dnaaf9, Rybp, Mtap, Epha6, Bcr, Tmem156, Gas1, Ric3,
Myo1g, Tnip3, Itga9, Negr1, Gria1, Nrxn2, Prkcb, Amigo2, Cfd, Sema3e, LOC728392, Tmem252, Irag1, Arap3, Vpreb3, Cdh6, Olfm1, Nkain2, Gprasp1, Tmem200c, Kcns3, Ckb, Rusc2, Mamdc2, Syde1,
Pcsk2, Prkg1, Plvap, Kcng4, Filip1l, Zfp385a, Eno2, Mrgprf, Crabp1, Tspan9, Ppp1r12a, Dpp6, Sorbs1, Cpe, Coq10b, Adrb3, Col11a1, Zcchc18, Parp3, Dchs2, Napb, Arhgdib, Lrch2, Pde7b, Dusp3,
Svopl, Kcnq4, Tenm3, Igip, Sspn, Tspyl4, Stum, Ptgis, Drc2, Scg3, Ina, Stk32c, Grik1, Stmn3, Camsap2, Lrfn5, Eef1a2, Dusp6, Mcam, Rgs4, Csmd1, Adamts2, Ptprn, Fam8a1, Rtn4,
Tspyl1, Cd52, Dennd2a, Ccdc136, Cfp, Anapc2, Clmp, Msrb3, Grm6, Rgl1, Ntsr1, Cnrip1, Twist2, Fjx1, Pxdc1, Calhm6, Phox2b, Kcnc2, Bcam, Rab12, S1pr4, Enpp2, Zcchc12, Coro1a, Fam124a,
Ncs1, Bmp6, Tmprss5, Ccn4, Shisa4, Myo16, Arhgap44, Zfp536, Evc2, Dgkb, Adam23, Tubb6, Meis2, Clip4, Hspb6, Ncam1, Tac1, Ift57, Gpx8, Cyp19a1, Anxa1, Lgals1, Pygo1, Vwa5b1, Chl1,
P2ry12, Ryr3, Sfrp4, Cdh13, Grik3, Mical3, Grb10, Rab3b, Myl1, Tspan4, Rgs7bp, Ssc5d, Tcerg1l, Gpc1, Emilin1, Htr7, Sprn, Nalf1, Galnt13, Sncg, Tubb4a, Mtcl3, Diras2, Pcdha12, Arsj,
Pdlim4, Stxbp1, Myl9, Gas2l2, Mrap, Olfml2b, Nmur2, Slc8a2, Clvs1, Mcemp1, Sv2b, Ltbp3, Epyc, Gask1b, Tmem271rt, Krt5, Serpinb11, Fcer1g, Zbtb47, S1pr3, Lhx6, Stx2, Ptchd1, Tgfbr3, Frzb,
Ank2, Elavl3, Kcna1, Arhgap29, Ppp2r2c

Down-regulated or lower (248):
A4gnt, Acsf2, Acss1, Adam18, Adgrg1, Afm, Agr2, Aifm3, Aldh1b1, Amt, Ang, Anks6, Ano7, Anxa13, Ap4m1, Arhgef28, Arl14, Asb16, Ascl2, Aspg, Auts2, B3gnt6, B4galnt1, Baiap2l2, Bbc3,
Bcat2, Bend7, Bsn, Ca12, Ca8, Camsap3, Cbfa2t3, Cbs, Ccn3, Ccna1, Cd24a, Cdk5rap3, Cdo1, Cdx2, Cers6, Cftr, Cgref1, Chn2, Chrm1, Chrna1, Cited4, Clca1, Cldn15, Cldn2, Cln6,
Clps, Cps1, Creb3l4, Dele1, Dkkl1, Eepd1, Efna4, Egf, Elapor1, Engase, Ephb2, Etv5, Eya2, Fabp2, Fam107b, Fam117b, Fam221a, Far2, Fat2, Fbp1, Fdps, Ffar2, Fkbp11, Fndc5, Fut1,
Fxyd3, Fzd10, Galk2, Galnt10, Galnt12, Galnt5, Gcnt3, Ghrhr, Gjb2, Golga5, Gorab, Greb1, Grpr, Guca2b, Hc, Hmga1, Hmga2, Hmgb2, Hmgb3, Homer2, Hopx, Hoxb6, Hoxb8, Hoxb9, Hoxd1,
Hoxd4, Hpd, Hsd17b14, Idi1, Igdcc4, Impdh1, Insig1, Insrr, Irx4, Itln1, Kcnh3, Kcnn4, Kcnq1, Kctd14, Kdelr3, Kif12, Kit, Klhdc8a, Large2, Lgals2, Lgr5, Lss, Malrd1, Map3k21, Mcm7,
Mfsd6l, Mia3, Mlxipl, Ms4a18, Mthfd1, Muc2, Muc3a, Muc4, Mvd, Mxd4, Myb, Myo1b, Myrip, Nectin1, Noxa1, Nr2e3, Ntrk2, Nupr1, Odc1, Or10z1, Otc, Pabpc4, Pcdh17, Pcsk9, Pde2a,
Pde8b, Pdia5, Pgm3, Pi4k2b, Pimreg, Pipox, Pkmyt1, Pkp1, Pla2g4c, Pla2g4d, Plaat3, Plet1, Plk1, Pmf1, Pnliprp1, Poc1a, Pold2, Pou2af2, Pou2f3, Prlr, Proc, Prodh, Pstpip2, Ptprd, Ptprn2,
Pus1, Pycr1, Rap1gap, Rasa4, Rbbp8nl, Rdh11, Rec8, Reep4, Reg4, Retnlb, Rgs17, Rnase4, Rnf32, Rph3al, Rpl12, Rpl3, Rpn2, Rtkn, Rtn4r, Rusf1, Ruvbl2, Samd10, Sars2, Sgf29, Sgms2,
Sh2d6, Sh2d7, Shank2, Shf, Shh, Shmt1, Slc12a8, Slc17a2, Slc17a9, Slc27a2, Slc2a10, Slc35f2, Slc35g2, Slc39a11, Slc39a8, Slc6a6, Slc7a4, Smim33, Smim38, Snx20, Spdef, Spink4, Spta1, St3gal4, St6galnac2,
Syt7, Sytl4, Tars1, Tbc1d4, Tex9, Tfam, Tfap4, Tmed6, Tmem183a, Tmem44, Tmem97, Tmsb10, Tnfaip8l1, Tox3, Tpsg1, Trpm5, Tspan13, Txndc5, Ung, Urad, Usp3, Vsig2, Xylb
